# IRAK4 knockdown 96h MCF7

Organism: Homo sapiens
Source: Enrichr library L1000 Kinase and GPCR Perturbations
Set type: genes differentially expressed after knockdown, knockout, mutation or overexpression of the named gene
Resource: https://clue.io/

Up-regulated or higher (300):
AAMDC AATF ABHD6 ACSM5 ACTA2 ADAM15 ADGB ADORA1 AIFM1 ALDH8A1 ALPK1 ANKS1B AOC4P AP2B1 APCS APOE APPL1 ARVCF ASNS ATF7 ATP11A ATP8A1 AVPR1B BAAT BAIAP2
BAIAP3 BMP6 BOK BPGM BTNL2 C11orf16 C12orf43 C1orf174 C6orf15 CABIN1 CAMSAP1 CANT1 CAPN10 CARS2 CBX7 CCDC57 CDX1 CEP85 CFAP74 CHPF2 CIT CLDN4 CLP1 COX10 CPLX2
CRTAM CRYBA4 CTPS1 CYP11A1 CYP19A1 CYP24A1 DAPK3 DDN DGLUCY DHDDS DISC1 DMAC2 DNAAF8 DNAJC8 DOC2A DPF1 DPH5 DR1 DRC3 DSTN EDEM2 EML3 EOLA1 EPHB4 EPS8L2
ETV1 EXOSC1 FABP2 FAM120C FAM224A FBXW4P1 FEZF2 FNDC4 FOXA2 FOXC2 FRK FSTL4 GABRB3 GABRR2 GALC GARRE1 GDF2 GDPD2 GFOD2 GFRA3 GIP GJA9 GJD2 GK3 GLI1
GMEB2 GPR162 GPR6 GUCY1A2 GUK1 H1-3 H4C13 H4C6 HEATR6 HEYL HMGB3P1 HMOX2 HOXA7 HR44 HSD3B2 HSPA14 HTR6 HYDIN IGFBP6 IKZF1 IL18 IL22 ITGAX KAZN KCNQ1
KIF5A KLHL26 KLHL35 KLHL36 KRT35 KRT6A LAMA1 LILRA5 LINC00260 LINC00588 LINC03124 LOC157562 LOC57399 LOC647070 LPAL2 MAGEA11 MAGIX MAL MAP2K5 MAPK9 MBIP MINDY3 MIS12 MMP25 MOS
MPST MRPL9 MSMB MTHFSD MTMR10 MTOR MYF5 NABP2 NDUFA13 NDUFAF4 NEDD8 NEFH NFS1 NGRN NKX3-1 NLRP3 NOS1 NOS3 NPHP4 NUP88 OAZ1 OCRL OGA OR2F2 OR51E2
OR7C1 ORC5 OSGEP PAK4 PAPOLA PARG PCDH8 PDK2 PHF24 PHLDA3 PIGR PITPNB PLA2R1 PLAC4 PLAGL2 PLCH2 PLEKHM2 POLR2A PPA1 PPIL2 PPP2R1B PREX2 PRMT3 PTH2R PUF60
PUS1 PUS7L RAB23 RAB2A RAB3IL1 RAB4B RABL6 RBBP7 RBM42 RBMXL2 RFX2 RMI1 RNF220 RNF32 RNFT1 RORB RPF1 RPIA RPL13 RPL17 RPL18 RPS19 RPS2P45 RPS6KB2 RRN3P1
RRP9 RXFP3 RYR2 SAA3P SACM1L SCAND2P SCARB1 SERPINA4 SETDB1 SF3B4 SFI1 SIGLEC5 SIX5 SLC10A1 SLC15A1 SLC25A42 SLC26A2 SLC27A5 SLC28A1 SLC4A5 SLC6A20 SLCO2A1 SNIP1 SOHLH2 SORBS3
SPAG6 SPEF1 SPRR1B SRCAP STAR STARD8 SYT12 TADA3 TAF12 TAF7L TAOK1 TAS2R1 TAS2R9 TAX1BP3 TBX6 TCF7 TIMM8A TLR8 TMEM156 TMEM238L TNFRSF13B TRADD TTC38 TTLL12 TYW2
U2AF2 UBE2L3 UBTD1 UPF1 USH1C VAV3 VHL VPS53 VPS9D1 WDR48 WDR55 YRDC YY1AP1 ZC3H7A ZMAT5 ZMYND10 ZNF267 ZNF276 ZNF335 ZNF355P ZNF480 ZNF552 ZNF688 ZNF787 ZXDB

Down-regulated or lower (300):
ABCA11P, ABCC9, ABCG4, ACKR4, ACRV1, ACSBG1, ADAM22, ADGRF1, ADRA1A, AGRP, AHSG, AKAP11, AMBP, ANAPC13, ANK2, ANKRD55, ANP32CP, APH1A, APOC4, ARMCX6, ARR3, ASMT, ATP8B3, B4GALT7, BAMBI,
BCAP29, C22orf46P, C2orf68, CABYR, CALM2, CAPN7, CATR1, CCDC87, CCNA2, CDH9, CDK13, CDX4, CEP192, CFAP68, CHRNA3, CLEC11A, CLIC1, CLINT1, CLUHP3, CNBP, CRBN, CROT, CSK, CTSA, CYREN,
DCAF7, DCC, DEGS1, DENND4A, DENND5B, DHFR, DHRS12, DNAH2, DNPEP, DPY19L1P1, DPYS, DYSF, ECEL1, ECSIT, EEA1, EGFL7, EIF3A, ENOPH1, ENTREP3, EPB41L5, EPM2A, ESF1, ESR2, FADS3, FAM20B,
FBP2, FBXO5, FGF3, FLJ20712, FUBP1, GABRR1, GBA1LP, GDAP1, GDAP2, GFRA4, GHITM, GLIPR1, GOSR2, GPATCH2L, GPATCH4, GPD2, GRIA4, GRM7, GTF3C2, GTF3C5, H2BC15, HADHA, HCG9, HEMK2, HERC4,
HEXB, HMMR, HNF4A, HNRNPA3P1, HNRNPUL2, HOXC4, HSPA5, HTR1D, IARS2, IFNA6, IL17A, IL4, INKA2, INSIG1, INTS13, IQCE, IQSEC3, ITPKB, ITSN2, KANK1, KIAA0087, KIF18B, KRT24, LENEP, LINC00574,
LMNB1, LOC100130331, LOC100130741, LOC100287590, LRRC41, MAGEB4, MAN1A2, MAP6D1, MAP7D3, MAT2A, MBD3, MCF2L-AS1, MCM2, MDM2, MIF, MIP, MPP2, MTMR7, MTNR1A, MTR, MTRF1L, MYO15A, MYO7B, NAG18, NCAPH,
NDUFAF5, NEDD4, NEK1, NFATC2IP, NHERF4, NOL7, NOP14-AS1, NPDC1, NPHS2, NPIPB3, NR3C2, NSD2, NSL1, NUDCD3, NUDT3, NUP107, NYX, ONECUT1, OPN3, OR11A1, OR2B2, OR5I1, OSTM1, PAH, PALM,
PATJ, PCBP1, PCDHA5, PCDHGB6, PDE10A, PEX6, PFKFB2, PHTF2, PIGV, PIN1P1, PLEK, POLR1F, PPEF2, PRAMEF12, PRDM16, PRKACG, PRO2012, PRPF40A, PRPH2, PSMD12, PTPRJ, PTPRR, PVT1, RAB3GAP2, RAB5B,
RAD51, RAD51B, RAP2A, RBL1, RBM12, RCAN3, RCVRN, RERGL, RETREG2, ROR2, RPA1, RPL22, RPS3A, RPS6KC1, RRM1, S100G, SAMD4A, SASH1, SEMA3D, SENP6, SERINC3, SETD2, SHOX2, SIRT5, SLC12A4,
SLC16A3, SLC28A3, SLC35E3, SLC38A3, SLC43A3, SMCHD1, SNAPC3, SNAPC4, SNAPC5, SOX12, SOX5, SPART, SPAST, SRSF2, STAU2, STUB1, SYNCRIP, TAF13, TAF1A, TAF5, TARDBP, TAS2R13, TAS2R14, TBC1D10B, TCEAL4,
TEX13B, TEX28, THNSL1, THOC6, TIGD6, TIMM9, TMEM115, TMEM143, TMEM242, TMEM97, TNFSF15, TNKS, TNS3, TOR1A, TRAIP, TRAPPC12, TREH, TREML2, TRPM8, TSHR, TSNAX, TTTY14, TUBGCP3, TUFT1, UBE3B,
UCN, UNC119B, USP33, UTS2, VN1R1, VPS52, VWA7, WDR77, XPNPEP1, XPNPEP2, YTHDC1, YWHAZ, ZBTB3, ZBTB5, ZFP30, ZNF200, ZNF3, ZNF334, ZNF442, ZNF467, ZNF473, ZNF484, ZNF654, ZSWIM1, ZZZ3
